Organism: Homo sapiens
Source: Enrichr library LINCS L1000 Chem Pert
Set type: genes differentially expressed after treatment with a drug or compound
Resource: https://clue.io/

Up-regulated or higher (137):
AHCYL1, AKR1C3, ALDOC, AMIGO2, ARHGAP32, ARHGEF3, ATP6V0E2, ATP6V1D, BAMBI, BASP1, BAX, BEX1, BHLHE41, BTG2, CD24, CD52, CDH11, CDKN1A, CEMIP2, CERS6, CITED2, COL11A1, COL15A1, COL1A1, COL3A1,
COL5A2, COTL1, CRABP1, CREG1, CRISPLD2, CTSZ, CXCL5, CYB561, CYP1B1, DAB2, DUSP6, EIF4G3, ENC1, EPHX1, F11R, FABP4, FOXO4, FUCA1, FZD7, GALNT1, GJA1, GLA, GLIPR1, GM2A, GPC4,
H1-2, H2AC6, H2BC12, H2BC12L, H2BC5, HK1, HLA-DQA1, HLA-E, HLA-F, ICAM1, ID2, IDH1, IGFBP3, IGKC, IGL, IQGAP1, IQGAP2, ISG15, ISOC1, KLF10, KRT17, KRT7, LBH, LGMN, LRP10,
MFAP2, MICAL2, MLF1, MMP7, MPPED2, MXI1, MXRA5, NAP1L2, NEDD9, NHERF1, NRIP1, OLFM1, OSBPL1A, PAPSS2, PDE8B, PDGFC, PFN2, PLA2G15, PLA2G7, PNMA8A, POSTN, PRKAR2B, PSPH, RAB11FIP1, RAB29,
RAB31, RARRES1, RBP1, RIMS3, RPS6KA1, RUNX1, SC5D, SCD5, SCGB2A2, SCPEP1, SERINC5, SERPINA3, SERPINE1, SFRP4, SLC35E3, SOD2, SOX4, SOX9, STXBP1, SULF1, SYT1, TCEAL2, TNFSF10, TPD52, TPM2,
TPMT, TPP1, TWIST1, TXNRD1, UCHL1, VIM, WDR7, WDTC1, WT1, XIST, ZBTB35, ZMAT3

Down-regulated or lower (113):
- ACAT1 (acetyl-CoA acetyltransferase 1)
- ADI1 (acireductone dioxygenase 1)
- AHSG (alpha 2-HS glycoprotein)
- AKT1 (AKT serine/threonine kinase 1)
- ANP32B (acidic nuclear phosphoprotein 32 family member B)
- ANPEP (alanyl aminopeptidase, membrane)
- APOA2 (apolipoprotein A2)
- APOB (apolipoprotein B)
- ARPP19 (cAMP regulated phosphoprotein 19)
- BDH1 (3-hydroxybutyrate dehydrogenase 1)
- BIRC5 (baculoviral IAP repeat containing 5)
- C1QBP (complement C1q binding protein)
- CA12 (carbonic anhydrase 12)
- CASP7 (caspase 7)
- CCNA2 (cyclin A2)
- CCNB2 (cyclin B2)
- CDC25A (cell division cycle 25A)
- CDK1 (cyclin dependent kinase 1)
- CKS1B (CDC28 protein kinase regulatory subunit 1B)
- CLEC3B (C-type lectin domain family 3 member B)
- COA3 (cytochrome c oxidase assembly factor 3)
- COL6A1 (collagen type VI alpha 1 chain)
- CRIM1 (cysteine rich transmembrane BMP regulator 1)
- CYP4B1 (cytochrome P450 family 4 subfamily B member 1)
- DDX3Y (DEAD-box helicase 3 Y-linked)
- DEFB1 (defensin beta 1)
- DKK1 (dickkopf Wnt signaling pathway inhibitor 1)
- DLK1 (delta like non-canonical Notch ligand 1)
- DNASE1L3 (deoxyribonuclease 1L3)
- EBP (EBP cholestenol delta-isomerase)
- ECI2 (enoyl-CoA delta isomerase 2)
- ECPAS (Ecm29 proteasome adaptor and scaffold)
- EIF1AY (eukaryotic translation initiation factor 1A Y-linked)
- EIF5A (eukaryotic translation initiation factor 5A)
- EPN2 (epsin 2)
- FABP5 (fatty acid binding protein 5)
- FASN (fatty acid synthase)
- FCGRT (Fc gamma receptor and transporter)
- FGA (fibrinogen alpha chain)
- FGB (fibrinogen beta chain)
- FGFR2 (fibroblast growth factor receptor 2)
- FGFR3 (fibroblast growth factor receptor 3)
- FGG (fibrinogen gamma chain)
- FOSL1 (FOS like 1, AP-1 transcription factor subunit)
- GLOD4 (glyoxalase domain containing 4)
- GSTO1 (glutathione S-transferase omega 1)
- HEATR1 (HEAT repeat containing 1)
- HMGA2 (high mobility group AT-hook 2)
- HMGB3 (high mobility group box 3)
- HOPX (HOP homeobox)
- HPGD (15-hydroxyprostaglandin dehydrogenase)
- IGHD (immunoglobulin heavy constant delta)
- IL1R2 (interleukin 1 receptor type 2)
- ITGB5 (integrin subunit beta 5)
- JPT2 (Jupiter microtubule associated homolog 2)
- KDM5D (lysine demethylase 5D)
- KRT1 (keratin 1)
- KRT10 (keratin 10)
- KRT13 (keratin 13)
- LOC100505650
- LPAR1 (lysophosphatidic acid receptor 1)
- LSM5 (LSM5 homolog, U6 small nuclear RNA and mRNA degradation associated)
- LY6D (lymphocyte antigen 6 family member D)
- MAD2L1 (mitotic arrest deficient 2 like 1)
- MAFF (MAF bZIP transcription factor F)
- MAL (mal, T cell differentiation protein (MAL blood group))
- MAPK13 (mitogen-activated protein kinase 13)
- MRPL12 (mitochondrial ribosomal protein L12)
- NID1 (nidogen 1)
- NME4 (NME/NM23 nucleoside diphosphate kinase 4)
- NNT (nicotinamide nucleotide transhydrogenase)
- NPEPL1 (aminopeptidase like 1)
- NR1H2 (nuclear receptor subfamily 1 group H member 2)
- NR2F2 (nuclear receptor subfamily 2 group F member 2)
- NT5E (5'-nucleotidase ecto)
- NUP62 (nucleoporin 62)
- NUP88 (nucleoporin 88)
- PCLAF (PCNA clamp associated factor)
- PCNA (proliferating cell nuclear antigen)
- PLK1 (polo like kinase 1)
- POLE2 (DNA polymerase epsilon 2, accessory subunit)
- PPIC (peptidylprolyl isomerase C)
- PPIF (peptidylprolyl isomerase F)
- PUF60 (poly(U) binding splicing factor 60)
- PXMP2 (peroxisomal membrane protein 2)
- RAPGEF5 (Rap guanine nucleotide exchange factor 5)
- RELN (reelin)
- RHCG (Rh family C glycoprotein)
- RPL10 (ribosomal protein L10)
- RPS4Y1 (ribosomal protein S4 Y-linked 1)
- SASH1 (SAM and SH3 domain containing 1)
- SERPINA7 (serpin family A member 7)
- SERPINB2 (serpin family B member 2)
- SLC43A3 (solute carrier family 43 member 3)
- SNRPB (small nuclear ribonucleoprotein polypeptides B and B1)
- SNRPB2 (small nuclear ribonucleoprotein polypeptide B2)
- SPINK5 (serine peptidase inhibitor Kazal type 5)
- SPRR1A (small proline rich protein 1A)
- SPRR2B (small proline rich protein 2B)
- SUMO3 (small ubiquitin like modifier 3)
- SYNCRIP (synaptotagmin binding cytoplasmic RNA interacting protein)
- TGFBR2 (transforming growth factor beta receptor 2)
- TLCD3A (TLC domain containing 3A)
- TMEM243 (transmembrane protein 243)
- TPX2 (TPX2 microtubule nucleation factor)
- TTR (transthyretin)
- TYMS (thymidylate synthetase)
- U2SURP (U2 snRNP associated SURP domain containing)
- UBE2C (ubiquitin conjugating enzyme E2 C)
- UBE2G1 (ubiquitin conjugating enzyme E2 G1)
- USP9Y (ubiquitin specific peptidase 9 Y-linked)
- ZNF83 (zinc finger protein 83)
- ZWINT (ZW10 interacting kinetochore protein)

Gene list: LJP008 HEPG2 24H-entinostat-10
